Gene set: Istradefylline
Species: Homo sapiens
Database: Enrichr library LINCS L1000 Chem Pert Consensus Sigs
Set type: genes differentially expressed after treatment with a drug or compound
Resource: https://maayanlab.cloud/sigcom-lincs/#/Download

Up-regulated or higher (246):
ACP1, ACTA2, ACTN1, ACVR1B, ADGRF5, AEBP1, AK4, ALDH1A2, ALOX5AP, AOC1, ASRGL1, AUTS2, AXIN1, AZU1, BAD, BAZ2B, BCL11A, BCL2A1, BID, C7, CA12, CAMK2N1, CCNB1IP1, CD14, CD93,
CDC20, CDK19, CDKN2A, CEACAM1, CEACAM6, CELSR2, CENPX, CFD, CFLAR, CIAPIN1, CLDN10, COBL, COBLL1, COG5, COL1A2, COL21A1, COL3A1, COL4A5, COL5A2, COL6A3, CRISPLD2, CRTC3, CUX1, CX3CL1, CX3CR1,
CYBA, DBF4, DCN, DCT, DIAPH2, DKK1, DLK1, DPYD, DUSP1, EDF1, EDN1, EFEMP1, EFHD1, EHF, EIF5, EIF5A, EMCN, ENC1, EPHB4, ERBB4, EXPH5, FBLN1, FCN3, FGG, FMO2,
FMOD, FOLR1, FOXF2, FPR1, FXYD2, FXYD3, GAS6, GCA, GLUL, GNA11, GPM6B, GULP1, HEY1, HMG20B, HNRNPA3, HOXA5, HOXB2, HOXB6, HP, HSD11B2, HSPA1A, HTR2B, ID4, IGF1, IGFBP5,
IGHMBP2, IL1R1, KAZN, KLHDC10, KRT18, KRT19, KRT7, KYNU, LAMA4, LEF1, LPAR6, LPCAT1, LRPPRC, LSM7, LTA4H, LTBP1, LTF, LUM, LZTS1, MAGOH, MAPKAPK3, MED24, MEIS2, METRN, MFAP2,
MGP, MID1, MLPH, MOK, MOXD1, MRPL12, MRPL3, MRPL48, MRTFB, MUC5B, MXRA5, MYB, MYOF, NAMPT, NBPF10, NDUFA5, NEBL, NEDD9, NFATC3, NMD3, NME4, NNMT, NPDC1, NQO1, NR2F1,
NRCAM, NRP1, NTS, NXN, ORC5, P3H2, PAPSS2, PDCD6, PDGFRA, PDLIM1, PEG3, PFKL, PLBD1, PLLP, PLPP2, PLSCR1, PLXNA1, PMEL, PMP22, PODXL, POLR2J, POSTN, PRKD3, PRPF8, PRSS21,
PSRC1, PTCH1, PYGL, RAB17, RAB25, RASGRP1, RBM34, RETN, RFC2, RGCC, RHOBTB3, RIPK4, RND3, RNF130, RRAGD, RSL1D1, RXYLT1, S100A9, SAMM50, SATB1, SCGB1D2, SCGB2A1, SCGB2A2, SCNN1A, SDF2L1,
SDHD, SFRP1, SH3YL1, SHANK2, SLC2A3, SLC39A8, SLC5A6, SLCO2A1, SLIT2, SLPI, SMAD6, SMU1, SMYD3, SNAPC3, SPARCL1, SPRED2, SRD5A1, SRPX, ST6GALNAC2, STC1, STK39, SULT1C2, SUSD4, SYT17, TARBP1,
TAX1BP3, TCN1, TGM2, THSD7A, TIMM13, TMEM164, TNFSF10, TNFSF13, TOX3, TRIB2, TSPO, TYMP, TYR, U2AF1, UQCR10, USP22, VAV3, VWF, WFDC1, WFDC2, ZNF185

Down-regulated or lower (247):
RYR1, OXCT1, SCML1, LSM5, OSBPL10, RAPGEF2, SLC30A1, GADD45A, RELB, ACTA1, TRIM36, TM4SF1, BAMBI, INPP5A, NFE2L1, REG3A, ACOT9, TNFRSF10B, PLA2G2A, CHAC1, CCN2, RTN2, PLA2G4C, TNFAIP3, CLMN,
APOBEC3B, AGA, SH3BGRL3, MAP7D1, CLGN, HLA-C, FADS2, SSBP2, HBB, ACP5, SLC25A15, CLC, TXNIP, HLA-A, CHST1, CD58, PCP4, DHCR24, AKR1C3, PECR, PTPRE, IDI1, SH2B3, DEGS1, SERPINB7,
TMBIM1, PLA2G12A, CIT, ALDH7A1, MELK, REG1B, ALDH1A1, NDFIP1, GSTA4, COL11A1, SIRT3, CALML5, MBP, FKBP11, PRSS3, KDSR, AMIGO2, SCD, XPO7, TSPAN8, ELMO1, RPN2, ITGAV, GREM1, MMP9,
SERPIND1, LGMN, FABP5, RPS27L, SPINK2, MAPK6, FABP4, GGH, PIGV, ADIRF, CD99, TGFBI, LYZ, GCG, SCG5, REEP1, NTRK2, EAPP, AMPD3, TFPI2, PKP2, APMAP, TXNL1, TSPAN7, DKK4,
PPP2R3C, SLAMF7, AHNAK2, IGSF1, IFITM1, C2CD2, PLA2G7, RPS4Y1, APOC3, PRDX2, PPP1R2, FCGRT, TAPBP, PPBP, GSAP, HOPX, CDH1, IFI30, CYB5R2, ARG2, AMDHD2, TNNI2, MLLT11, SRC, SERPINI1,
STK10, SLC2A1, DERL1, HLA-B, GNAS, MAP7, UBR7, PCK1, CCR7, OAS3, CRAT, SLC20A1, NPY, KLF11, PKP1, ZMIZ1, SELL, SPOCK1, SLC2A5, KLF10, RTN1, CASP7, PKIA, FN1, HACD1,
SST, SPAG6, HSPB7, HSPB8, DCLK1, NPTX2, GCLM, IRF9, PFN2, LIMS1, HOXC6, SMC1A, KRT1, IFI27, SYNM, KHDRBS3, IFI6, NR0B1, STK17A, ANPEP, HOMER2, DKK2, CPB1, SULT1A1, DPYSL2,
SMAD3, DPYSL3, IFITM3, DES, NELL2, NUCB2, FKBP3, BLVRB, DSC2, PLS3, IL13RA2, PRDX4, SERPINB5, TUBB2A, PPP1R1A, INPP1, GPAA1, NAP1L2, FBXW7, RAMP1, UBA1, CD36, HLA-F, LOXL2, NRIP1,
DPP4, ETNK1, MAN1C1, ABHD6, REG1A, RBPMS, CDKN1A, ME1, LSP1, RRM2, SLC29A1, HBD, PLAAT3, IL32, NDUFB1, MSMB, GATM, ENPP1, ADGRG2, DSG1, NPR3, CFB, SPTAN1, EBP, RPS6KA1,
APLP2, ACTC1, KLHL41, TM7SF2, ARMCX1, ELK3, S100A10, RNF128, CXCL2, TPM2, RUNX3, CYP1B1, KCTD12, CYB5A, ABCA12, IPO13, ADAM8, TIPARP, RNF11, DAPK1, MAGEA4, MAPK13
